Organism: Mus musculus
Source: LncRNA2Target, expression changes after lncRNA knockdown or overexpression

Genes that go up (54):
1500011B03Rik, Aldh1a3, Araf, Asph, Bcl2l11, Cadm1, Ccnd1, Cdc50a, Col5a1, Crem, Ctnnd1, Cyld, Cyria, Dclk1, Ddx19a, Dnajc3, Ero1b, Fbln1, Get4, Gfap, Gm14326, Gnat1, Gnb1, Ilf3, Kazn,
Kif1b, Lamc2, Limk2, Macroh2a1, Mpzl1, Mtor, Nrcam, Osbpl6, Pank2, Paxbp1, Plod2, Prom1, Prpf40a, Rfx7, Rfxank, Rgs17, Rpl13a, Rpl5, Rtn4, Sdc2, Syncrip, Taf9, Tnc, Tpm1, Trappc12,
Ube2q1, Vmp1, Zmat3, Zwint

Genes that go down (46):
- Acot5 (acyl-CoA thioesterase 5)
- Arpc5 (actin related protein 2/3 complex, subunit 5)
- Arpp19 (cAMP-regulated phosphoprotein 19)
- Atp1a2 (ATPase, Na+/K+ transporting, alpha 2 polypeptide)
- Atp1b2 (ATPase, Na+/K+ transporting, beta 2 polypeptide)
- Calm3 (calmodulin 3)
- Camta1 (calmodulin binding transcription activator 1)
- Ccdc127 (coiled-coil domain containing 127)
- Ccdc57 (coiled-coil domain containing 57)
- Cic (capicua transcriptional repressor)
- Crlf1 (cytokine receptor-like factor 1)
- Depdc1a (DEP domain containing 1a)
- Dph1 (diphthamide biosynthesis 1)
- Ensa (endosulfine alpha)
- Fbf1 (Fas binding factor 1)
- Fis1 (fission, mitochondrial 1)
- Gcsh (glycine cleavage system protein H (aminomethyl carrier))
- Git1 (GIT ArfGAP 1)
- Gls (glutaminase)
- Got2 (glutamatic-oxaloacetic transaminase 2, mitochondrial)
- Gprasp1 (G protein-coupled receptor associated sorting protein 1)
- Lamp2 (lysosomal-associated membrane protein 2)
- Lrrfip1 (leucine rich repeat (in FLII) interacting protein 1)
- Maoa (monoamine oxidase A)
- Mapk8ip1 (mitogen-activated protein kinase 8 interacting protein 1)
- Mrps15 (mitochondrial ribosomal protein S15)
- Mxra7 (matrix-remodelling associated 7)
- Ncaph2 (non-SMC condensin II complex, subunit H2)
- Ntn1 (netrin 1)
- Pcdh10 (protocadherin 10)
- Pigk (phosphatidylinositol glycan anchor biosynthesis, class K)
- Pkd1l1 (polycystic kidney disease 1 like 1)
- Pnkd (paroxysmal nonkinesiogenic dyskinesia)
- Ppp1r2 (protein phosphatase 1, regulatory inhibitor subunit 2)
- Psmd9 (proteasome (prosome, macropain) 26S subunit, non-ATPase, 9)
- Ptgr2 (prostaglandin reductase 2)
- Rabggta (Rab geranylgeranyl transferase, a subunit)
- Rfk (riboflavin kinase)
- Rpain (RPA interacting protein)
- Slc44a1 (solute carrier family 44, member 1)
- Srsf10 (serine and arginine-rich splicing factor 10)
- Tmem47 (transmembrane protein 47)
- Tpi1 (triosephosphate isomerase 1)
- Vegfa (vascular endothelial growth factor A)
- Vim (vimentin)
- Wnt9a (WNT family member 9A)

Experiment: PNKY experiment 251
